Organism: Homo sapiens
Source: Enrichr library LINCS L1000 Chem Pert Consensus Sigs
Set type: genes differentially expressed after treatment with a drug or compound
Resource: https://maayanlab.cloud/sigcom-lincs/#/Download

Up-regulated or higher (247):
ABHD4 ABLIM1 ACKR3 ACSF2 ADCY9 ADGRG2 AHNAK2 AKR1C1 AKR1C2 AKR1C3 ANKRD10 ANXA4 AOPEP AP1M2 AP5M1 ARHGEF3 ARMCX3 ASAH1 ASS1 ATP6V0E1 BDH2 BEX1 BLVRB BST2 BTG1
C1RL C1S CADM1 CAT CCN3 CCNG2 CDIPT CDKN1B CDKN1C CFB CFD CGA CLIC3 CLU COMMD3 COMT COX5B COX7B COXFA4 CPQ CPT1A CRYAB CSTA CSTB CTSA
CUTA CXCL14 CYB5R1 CYP1B1 DCAF6 DDIT4 DECR1 DHRS1 DHRS7 DMAC2L DMXL1 DNAJB2 DNAJB9 DUSP3 DYNLRB1 EAPP ECH1 EEF1A2 EFNA1 EPHX1 EPS8L2 ERBB2 FADS2 FAM117A FBXO2
FDFT1 FEZ1 FOLR1 FOXO4 FSTL3 FTH1 FXYD3 FZD2 GAA GABARAPL2 GAS6 GBP2 GGPS1 GOLPH3L GPNMB GRN GSTA1 GSTM3 GSTT1 HBP1 HCFC1R1 HMGCS1 HMGN3 HSD17B7 HSPB1
HSPB8 HTATIP2 IDH1 IFI27 IFI35 IFI44L IFI6 IFIT1 IFIT3 IFITM1 IL15 IL32 INSIG1 IRF9 ISCU ISG15 KLHDC2 KLHL24 KRT14 KRT17 LBH LIPA LMBRD1 LSS MAF
MAFB MAGED2 MATN2 MB MBNL2 MEIS1 MGST3 MINDY1 MSMO1 MSRB1 MSRB2 MVP MXD4 MXI1 MYL9 NBR1 NCK1 NCOA2 NDUFB5 NEBL NEU1 NFE2L1 NHERF1 NIPSNAP1 NNT
NPC2 NREP NUPR1 OBSL1 OPN3 OPTN ORAI3 OSBPL9 OSR2 PDCD4 PDGFD PDZK1 PEX2 PHYH PIEZO2 PIK3C2B PIK3IP1 PIR PLXNB2 PPFIBP2 PPIC PPP1R3C PRDX2 PRUNE2 PSMD10
PSME1 PYCARD QPRT RAB29 RAB32 RAB5B RAB9A RABAC1 RARRES2 RBM34 REEP1 ROBO1 RPS27L RRAGC RXRA S100A4 SCD SCP2 SCPEP1 SELENBP1 SELENOP SERF2 SESN1 SH3BGRL SLC2A1
SLC2A6 SLC30A1 SLC33A1 SLC35E2B SLC67A1 SLC7A7 SLPI SMPDL3A SOS2 SOX4 SPATA20 SRD5A1 ST6GALNAC2 SULT1A1 SULT1A2 SYNPO TAX1BP3 TMCC1 TMEM135 TMEM14A TMEM59 TMT1A TNFSF10 TNNC1 TNNT1
TNS3 TOB1 TP53I3 TPD52L1 TPM1 TPP1 TRIM16 TRIM22 TRIM29 TRPS1 TSC22D3 TST TTC39A TUBA1A TYMP VAT1 VCAM1 WASHC3 YPEL5 ZFP36L2 ZHX2 ZNF652

Down-regulated or lower (247):
CDC20 CEP55 KIF15 RUVBL1 DPY19L1 MCM2 DKK1 FOSL1 PTX3 IER3 DDX21 MCM7 CDC45 SPRY4 HHEX PA2G4 NAA15 PRMT1 ZEB1 ELK3 DUSP2 EREG PPARG TEX10 TNFRSF21
TRIP13 SPRY1 EPHA2 ODC1 EIF5A TGFA GINS1 LMNB1 RAN PRIM1 NOP56 NOP2 IL13RA2 SRSF7 EMP1 CENPU PCNA ACTN1 EFHD2 PUS7 CCNF HSP90AA1 PFAS MCM10 TIPIN
ENC1 TNC RGCC BYSL AREG DNMBP CDCA4 CCL20 ETV1 DTL NRP1 GNL3 DUSP5 FEN1 MAD2L1 ATAD2 EGR3 SRPX2 ANP32E MRTO4 MAGEB2 FAM171A1 RGS4 IGFBP2 STEAP1
ZWINT RGS2 MKI67 SRPX CXCL8 MYBL2 CNIH3 CD55 TMEM158 RUVBL2 FANCI SHCBP1 LIF CD44 G0S2 FJX1 PTPRE TSPAN5 PUM3 SPRY2 CSGALNACT1 CENPF ADORA2B GINS2 CCDC86
LBR MTHFD1 BZW1 TPX2 ARHGDIB ASPH ABCE1 RANBP1 ZNF331 HNRNPAB NME1 F3 NETO2 MLPH IFRD2 EGR1 KIF18B IPO7 DUSP4 LOXL2 NASP DDX10 RPIA HMGB2 MYC
YRDC SMAGP STC1 PHLDA2 CCNB2 MCM6 GDF15 NOLC1 SNRPF RFC3 DUSP6 AKAP12 GTPBP4 LMNB2 SPRED2 POLD2 ANP32B TUBB MAFF DBF4 MCM3 INPP1 MCM5 RRM1 IMPDH2
UBE2S GEM GFPT2 SNRPB TFPI2 BOP1 HES1 ITGB5 DSCC1 SSRP1 GNAS HBEGF FABP5 CD83 ALDH1A3 NOP16 ARC PHLDA1 DLC1 UBE2C EGR2 BIRC5 HSPD1 TSR1 POLE
TNFRSF12A SMOX SLC20A1 DKC1 HMGA2 FAM3C CTPS1 NT5E PNP PCLAF CXCL1 SFRP1 ATP13A3 MCM4 NOC2L HSPH1 PAICS PLAU LPXN CDC25A SLC43A3 NPY TOP1 PLAUR HNRNPM
EZH2 HJURP TIMELESS RRP15 NUP93 POLE2 PPRC1 RRP12 RAD23B MTHFD2 ETV5 STX1A DNAJC9 TM4SF1 ITGA6 TRIM28 CXCL2 CXCL3 RRM2 SH2B3 NCAPH PLAT PTPN12 FUS LIG1
NUP85 CSNK1E RNF167 PITPNC1 NPM3 HPRT1 CTNNAL1 ENG ETV4 MELK YKT6 TYMS HELLS CD200 WDR3 MMP9 SRM CDCP1 SNRPD1 HMGA1 NCAPG2 RFC5

Set: Cobimetinib
